CPC012 MCF7 6H-np-002491-10.0
Homo sapiens, Enrichr library LINCS L1000 Chem Pert

Set type: genes differentially expressed after treatment with a drug or compound
Resource: https://clue.io/

Up-regulated or higher (78):
NR4A2, BTBD7, COLGALT2, NTRK2, ALG12, GYG2, IL12A, C10orf95, NFIB, MIA2, PRDM5, CNOT7, RALBP1, DIPK2B, EHMT1, ZNF329, AKR1C3, NPR1, ANK2, IMPG1, ID3, CCDC30, IDS, PRDM4, NOX1,
GOLGA2, BNIP3L, HTR3A, ATP6V0A2, DPF2, IL22RA1, TDRD3, MAGOHB, IGKC, KRIT1, FZR1, DCAF6, PLEKHH3, JPT2, LEPR, TBC1D1, COPZ1, AMDHD2, AHCYL2, E2F1, BICD2, CAD, KLHL22, HAVCR1, QPCT,
KCNK5, ID4, COPS7B, SH3BP5, PTMA, ZNRF4, BCL2L10, KIF22, LMAN1, CTBP2, ADRA1A, IFT81, CCL5, LHCGR, RENBP, RTN3, CLEC7A, NRXN2, BNIP3, CCR1, DTNA, PPP2R5D, DDX31, ANGPT2, MARCKS,
EIF5A, CPS1-IT1, NPHS1

Down-regulated or lower (68):
ACHE, ADGRV1, AGK, APLNR, ARHGAP25, ARHGAP32, ARIH2, ATG12, ATP2C1, ATP6V1D, ATP8B4, ATXN3L, AURKB, B3GNT1, BAD, BCAR3, BCAT2, BSPRY, BTN3A3, CAT, CBFB, CCDC22, CEP131, CISD1, CLEC16A,
CMC2, CNDP2, CYLD, DEGS1, DENR, DMAC2L, DNAAF2, ELAVL1, EML3, ESRRA, EVX1, FAM222B, FGF18, FKBP4, GHRHR, GNPDA1, GPR161, HEG1, HIF1AN, HNRNPDL, HROB, HSPH1, IARS2, IGHM, IQGAP1,
KLHL21, LIPA, NUP93, NUSAP1, OARD1, OSGIN1, PCM1, PSMC6, PSMD2, PTK2B, SLC35A1, SPAG7, SQOR, STAT5B, TSPAN3, UBR5, WASHC3, ZNF586
